Organism: Homo sapiens
Source: Harmonizome dataset Carcinogenome Chemical Perturbation Carcinogenicity Signatures
Set type: small molecule perturbation
Association: gene-small molecule perturbation associations by differential expression of gene following small molecule perturbation
Measurement: gene expression by L1000 assay

Increased expression (14):
LRPAP1, SIRT3, SCAND1, HOMER2, MYL9, PSMD8, ERO1A, EIF4A3, NAP1L4, UQCRC1, PRMT7, DNAJB14, CKB, XPNPEP1

Decreased expression (15):
- PSMD10 (proteasome 26S subunit, non-ATPase 10)
- TIMM9 (translocase of inner mitochondrial membrane 9)
- MAFF (MAF bZIP transcription factor F)
- VDAC1 (voltage dependent anion channel 1)
- HEATR1 (HEAT repeat containing 1)
- TFRC (transferrin receptor)
- NME1 (NME/NM23 nucleoside diphosphate kinase 1)
- MORC4 (MORC family CW-type zinc finger 4)
- MT1X (metallothionein 1X)
- HSPA9 (heat shock protein family A (Hsp70) member 9)
- FHIT (fragile histidine triad diadenosine triphosphatase)
- TEX10 (testis expressed 10)
- ADAMTSL3 (ADAMTS like 3)
- TEC (tec protein tyrosine kinase)
- PSMD2 (proteasome 26S subunit ubiquitin receptor, non-ATPase 2)

Set: CRCGN015_HEPG2_48H:M14
1,2-dichloroethane 32.27 um perturbation at 48 h in HEPG2 (Carcinogenome)
